Organism: Mus musculus (genes given as human orthologs)
Source: Harmonizome dataset GEO Signatures of Differentially Expressed Genes for Gene Perturbations
Set type: gene perturbation
Association: gene-gene associations by differential expression of gene A following perturbation of gene B
Measurement: gene expression by microarray

Increased expression (230):
ERAL1, HAS1, PNCK, DUT, MITF, LRRC57, HINT2, SUPV3L1, NVL, SLCO5A1, SORL1, SERBP1, TMPO, PRKCH, CIZ1, ZNF703, CEACAM1, PI4K2A, PSMD2, GTPBP4, MECP2, UNC13B, PSMC2, ADAD1, CX3CR1,
SDC3, AQP9, MRAP, THUMPD1, NPY, CHGB, PARN, VPS37C, GSTA3, TEKT1, GABRB3, MYPOP, BZW2, KDELR2, MAGEA11, DSG2, SLC6A18, HNRNPK, ZG16, H19, PTP4A1, ADAM11, SLC4A5, MACROD2, HCN2,
MRPL2, KHK, PARP6, NXPH2, HSD17B3, FAM91A1, IDH3B, MPP3, ATP6V0E1, DCTN2, RBM38, CXCL14, RBM8A, CAPZA1, LOC81691, PNPT1, CLEC11A, AK4, UFD1, REL, MRPS22, SPIC, HMGB4, NIT1, COPB1,
CSTF1, ABHD16A, SEPTIN6, LGALS2, BRWD3, FARS2, UQCRQ, WSB2, SPA17, MEST, FBP2, SCMH1, DMP1, SIAH2, PSMA3, ERO1B, ATP6V1E1, ENC1, BCLAF1, CCR3, SLFN12L, TFPT, E2F5, ZCCHC7, BTF3,
RFX2, RPF2, DRAM2, FHOD3, LPAR1, SULT1B1, CD5L, FASN, CDH8, RAB5C, CDH9, UCP3, CFHR1, DGCR2, ABCC9, PRPF39, F12, PRKAR1A, EEA1, TNNT3, CMTM3, MAPKAPK2, COCH, ADSS1, RAP1GDS1,
STAG3, BMP15, ACTB, ARHGEF5, HTRA1, SBNO1, OXNAD1, SH3BP2, GRID1, GOLGA4, SMPDL3A, KCNU1, HSPA4, USP7, MAPT, IMPA2, PFKP, NCOA1, API5, SLC11A1, ST8SIA4, IL6, BMPR1B, NNMT, F9,
TRPC6, ZBTB46, DNAJC19, DDX19B, SLC27A3, ARFRP1, SLC25A14, ACTG2, SERPINF2, SH3GLB1, MATN3, SLC23A3, LIMD2, USP12, HIVEP1, TAB2, DNAJB4, GPHN, CCKAR, NFATC2IP, CCR7, MAOA, AQP4, EIF3F, COL19A1,
BPIFB1, GJB3, CHRM4, ATP5PB, SOWAHA, BAIAP2L1, VTI1A, DIO1, TMEM71, SH3GL1, GNAT2, LTV1, PLA2R1, HCFC1R1, EGR2, SDHAF1, GGT1, NFE2L3, HPN, ETV1, SPG21, IDI1, CYP3A5, NAPA, BOK,
DDX27, TXNRD2, TM7SF2, HS3ST1, TSPAN32, MGP, RCL1, RBM22, PSMC3, TBX3, MRPL42, TFEB, MDH1, MAP3K4, MYF5, WFDC2, ST6GALNAC5, PER2, TAC1, KDR, EEF1A1, MRPS11, PTK2, MTMR1, ADCY9,
PTK6, SEPTIN1, MXD3, ARL4A, MME

Decreased expression (257):
PRKD1, PATJ, AHI1, NAA10, SSNA1, FKBP1B, RAMP3, AADAT, IRAG1, ZPBP, CXXC5, DMGDH, DES, SERPINA12, IL16, ZBTB16, IFT25, PSMC4, LCLAT1, FGF8, COL3A1, PLXNA3, TSSK2, PPP2CA, ACTA1,
GMIP, SNRPA1, GRIA3, SYCP3, TBC1D24, TMED1, XRN1, RRP7A, ZFPM2, SORD, GRN, THOP1, LGI4, ZNF32, EVI5, RASD1, PNN, BOLA3, LHX8, NKX2-8, LGALS3BP, TRAK1, CCR6, SYT2, CD14,
NEDD9, PTP4A3, PAX6, CYP4V2, SERPINB4, BOP1, FLNB, PTGES3, SRSF3, BMX, CCN2, MEF2B, HOXA1, NCAM1, MAPK10, GTF3C1, ALDH1A3, HDC, ICMT, GSS, CD53, LAMTOR4, CAB39, SPINK1, IL1R1,
RPL3, GBP4, MYL9, KRTAP3-3, CDS2, ST3GAL6, MLYCD, ZC3HC1, SCEL, ZSCAN26, DHRS3, TES, ASXL1, PMFBP1, MYBPC3, UBE2L3, CALCRL, DAD1, CRIP1, UBE2V1, JMJD8, BTF3L4, CHL1, BMS1, FOXC1,
GUCA2A, XIAP, TNFSF4, UCK2, PRAP1, RPIA, DIAPH3, SLC71A1, SLMAP, TRHR, VCL, ADCY2, F2, FAM117A, CDX4, SLC22A1, TDG, CHAF1A, USP19, MAGEL2, POLD4, SKIC2, MTF2, CHRNB1, AASS,
SKIL, SPECC1, FGL2, CUL2, PCBP1, AHRR, MAPK9, ZBTB20, ZXDB, NMI, KLF12, ERH, GNPTG, PTPRCAP, NDUFB3, ID4, TIPIN, USP29, CCR4, SSR3, RNF34, SCN9A, USP3, GRB10, RASGRF1,
ATP5F1A, AGPAT5, MRPL27, FIS1, SLC27A2, TBXT, IFIT2, SERAC1, DHRS7, UMPS, MRC2, CDH15, ADAMTS1, UBA3, FKBP4, HSD3B2, EIF4G3, ANKRD46, CNTFR, GSPT1, GALE, MTARC2, TGFBI, NOTCH2, RDX,
NSA2, KCNJ3, MYH14, PNLIPRP2, SEMA3C, KCTD10, TCOF1, CXCL6, ATP5MF, PON2, MED27, HP, PKHD1, PLA2G7, TOP2A, AXL, KDM3B, PRKCG, SEMA3E, SIX3, ENTREP3, XRN2, PABPC1, METAP2, GBP2,
SLC4A4, RANBP1, MFHAS1, SUV39H2, NCKAP1, FCER2, KRT84, PLTP, LDLR, SLC11A2, UBE2N, HOXB13, PTGER2, SPARCL1, EIF4H, AHCYL1, ZMYM4, PPA1, KRT77, SEMA3F, TAGLN, RAF1, PNLIPRP1, PSMA2, TMPRSS15,
RGS9, GLYR1, PKDCC, CLK3, CCDC47, TAF11, SMARCD1, INCA1, AIMP1, HDAC1, RING1, RAD51AP1, CAPZA3, HDLBP, PDXK, GAPDH, FEZF2, ATP5PF, MRPL54, LMAN2, DDX24, TGFBR3, STK39, FOXB1, TINAGL1,
OTC, ALB, GJC1, GPR33, PSMB8, SRPRA, SPDEF

Set: HDAC1_KO_GDS2294_67_mouse_embryonic stem cells
Study: GDS2294
Link: http://www.ncbi.nlm.nih.gov/geo/query/acc.cgi?acc=GDS2294
